linc1419 experiment 103
Mus musculus, LncRNA2Target, expression changes after lncRNA knockdown or overexpression

Genes that go up (21):
Ccdc141, Ccnt2, Cd47, Cdk5r1, Cxcl11, Dazl, Dcbld2, Eif5a2, Hadh, Hal, Homer2, Krt14, Krt20, Letmd1, Marc2, Mgat3, Mmp9, Nkx2-5, Saa3, Spta1, Ulk2

Genes that go down (2):
Mtfp1, Nudt19
